# PPARG V290M DOMNEG MOUSE GSE11870 CREEDSID GENE 1726

Organism: Mus musculus
Source: Enrichr library TF Perturbations Followed by Expression
Set type: genes differentially expressed after knockdown, knockout, mutation or overexpression of the named gene
Resource: http://www.ncbi.nlm.nih.gov/geo/

Up-regulated or higher (312):
Ufc1, Mgat1, Gpx7, Tmem208, Thbd, Cst6, Tmed10, Loxl1, Aldh3a2, Litaf, Tspan5, Ecm1, Scpep1, Selenon, Foxg1, Cep85, Pcna, Ndufv2, Hars1, Ndufa5, Tmbim1, Dap, Tubb2b, Nr2f1, Dad1,
Cox6c, Pomgnt1, Txndc5, Htra2, Ccn3, Gnai2, Cdca4, Ccl7, Tuba4a, Sipa1l2, Nudt3, Ctps1, Slc2a1, Sec61g, Ctsh, Ch25h, Surf4, Niban2, Sars1, Itm2c, Snx7, Psmd8, Csf1, Icam1, Mob3a,
Psmc5, Layn, Egr2, Serpinb2, Ndufs6, Rrm2, Reep5, Atp6v1f, Coxfa4l2, P3h3, Ndufc1, Arhgdib, Mcfd2, Shisa5, Ndufa12, Rpl31, Xpnpep1, Trappc1, Csnk2b, Lxn, Cyb5r3, Abracl, Atf4, Ckap4, Mettl3,
Emilin2, Tbcd, Oaf, Ereg, Pofut2, Tspan4, Cstb, Ubl7, Nek9, Krtcap2, Ccnd1, Mrps24, Gatad1, Tmod1, Mrpl13, Anapc2, Pdcd5, Lrrc8a, Il33, Chmp2a, Cdk1, Slc39a1, Dusp6, Msrb1, Prdx6,
Rexo2, Glmp, Gfpt2, Kpna2, Mpzl1, Fam162a, Tnfaip1, Cpt1a, Pet100, Ube2c, Ppp1r14b, Carhsp1, Crlf1, Selenow, Ccnyl1, Klk8, Ptx3, Ndufb6, Hmga2, Maff, Gng12, Tmem35a, Polr2l, Tinagl1, Myo1h,
Anxa3, Blvrb, Plac8, Aurkaip1, Ndrg4, Arpc4, Sra1, Bsg, Steap1, Capn2, Mgmt, Odc1, Hint1, Nme1, Ptgr1, Crispld2, Siva1, Crip2, Atp5f1e, Impdh2, Pla1a, Lcn2, Map2k1, Tspo, Ap2m1,
Vps28, Tma7, Dhrs1, Sts, Ergic3, Serpine1, H2bc13, Prkg2, Nupr1, Col4a1, Ier3, Gapdh, Cox6b2, Naxd, Perp, Amdhd2, Tmem50b, Dap3, Fxyd5, Thy1, Arhgdia, Snx3, Mrps21, Tpm2, Elovl1,
Asns, Pxdc1, S100a16, Tgm2, Tpi1, Hpse, Ngf, Cct7, Socs5, Nucb1, Rnh1, Tomm6, Gpx1, Polr2k, Gorasp2, Kctd11, Capza1, Ackr3, Cct2, Prc1, Casp4, Cdk4, Eif3i, Rpn2, Phgdh,
Birc5, Psat1, Rras2, Psenen, Ehd1, Tubb6, Parp3, Manf, S100a4, Sdc4, Medag, Copz2, Arl6ip5, Elob, Pgd, Clu, Dusp4, Cops4, Mcub, Ldha, Gba1, Dmac1, Cope, Eno1, Tfpi2,
Coa3, Tuba1c, S1pr3, Pold4, Aqp1, Hexa, Snrpe, Sqor, Rpl36, Psmd6, Gars1, Aimp2, Tmem198b, Hsd11b1, Rpl8, Prelid1, Tubb2a, Dnpep, Cyba, Pafah2, Sbsn, Plin2, Cdkn1a, Srm, Timp1,
Prelp, Psmc4, Cks2, Inf2, B4galt1, Glod4, Pld3, Crip1, Mmp19, Ace, Lrg1, Mrpl52, Golm1, Wdr83os, Ppp1r18, Gpr176, Pygl, Pkm, Itih2, Ccl2, Cuta, Snrnp27, Jpt1, Flot1, Vat1,
Pam16, Glrx, Loxl3, Sfxn3, Bhlhe40, Prdx2, Sh3bgrl3, Cdr2l, Spp1, Lgals3, Cnn2, Cox14, Gsto1, Macrod1, Tnfrsf12a, Smdt1, Tmem45a, Sil1, Pgk1, Mmp3, Ahnak2, Hcfc1r1, Akr1a1, Nnmt, Lrrc75a,
Fmnl3, Tmem256, Rnaseh2c, Prkcsh, Pgam1, Slc39a7, Kdelr3, Pgrmc2, Aprt, Ccdc59, Prickle3, Psmb5

Down-regulated or lower (196):
Acadm, Acsl1, Actb, Adamts12, Adamts15, Adamts1, ADH1A, Adipoq, Adm, Agt, Ahcyl1, Aldh1a1, Aldh6a1, Amotl2, Anxa1, Ap3s1, Apbb2, Apod, B2m, Bicc1, C3, Calr, Cat, Cav1, Cavin2,
Ccdc71l, Cdc42ep3, Cdh11, Cdkn1b, Cebpa, Celf2, Cfd, Clec2d, Clk1, Col6a1, Coxfa4, Crebrf, Cst3, Cyb5a, Dcn, Ddx5, Dek, Dennd2b, Dhrs3, Dpep1, Ebf1, Eef1a1, Egr1, Ehbp1, Lbp,
Eif4a2, Emc2, Ero1a, Errfi1, Exoc5, Fabp4, Fabp5, Fam120aos, Fat1, Fau, Fibin, Fmo1, Fmo2, Frmd6, Fst, Fth1, Gas1, Gja1, Gpbp1, Gpc3, Gpc4, Gpm6b, Gsn, Gsta3, Gstm1,
H1f2, H3f3b, Hadh, Hipk3, Hmgb1, Hp, Id1, Idh1, Ifi211, Ifngr1, Igfbp3, Igfbp4, Inmt, Irf2bp2, Itm2b, Jund, Klf6, Lamp2, Lgals1, Lnpep, Lpin1, Lpl, Luc7l3, Malat1, Marcks,
Matn2, Morf4l1, Mosmo, Mrfap1, MT2A, Psap, Myadm, Naca, Nampt, Ndrg2, Nedd4, Nfe2l1, Nfkbia, Nid1, Npr3, Nrp1, Ogn, Osr1, Pam, Pank3, Pdcd4, Pdk4, Penk, Pik3r1, Plaat3,
Plagl1, Plpp3, Pnpla2, Prdx1, Ptges3, Qrich1, Rbbp4, Rbms1, Rbms3, Rdx, Retn, Rhob, Rhobtb1, Rin2, Rnase4, Rpl10, Rpl10a, Rpl11, Rpl19, Rpl22, Rpl23, Rpl23a, Rpl27a, Rpl3, Rpl35,
Rpl36a, Rpl38, Rpl6, Rpl7a, Rplp1, Rplp2, Rps12, Rps2, Rps23, Rps24, Rsrp1, S100a10, S100a11, S100a6, Sat1, Scara5, Selenop, Septin7, Serpinf1, Serping1, Sh3bgrl, Smarca2, Smim14, Sptbn1, Srsf5,
Stx16, Sult1a1, Sumo2, Tasor, Timp4, Tmbim6, Tmsb4x, Tob2, Tsc22d1, Tsc22d3, Tuba1a, Tug1, Txnip, Ubc, Uba52, Uqcrb, Vegfd, Vit, Yipf4, Ythdc1, Zranb2

Study: GSE11870
